Genes Up-Regulated In Friedreich Ataxia Markers In Human Blood GSE30933
Mus musculus, Enrichr library HDSigDB Mouse 2021

Study: GSE30933
Set type: gene signatures collected for Huntington's disease research
Resource: https://www.hdinhd.org/

Genes (351):
Abcc5, Abhd11, Abhd12, Acot1, Acot10, Acp5, Actb, Actg1, Ada, Adam15, Adap2, Adora2b, Adora3, Agap3, Agpat2, Aldh3b1, Alg1, Alox5, Amd1, Amfr, Anxa2, Anxa5, Aplp2, Apobr, Arhgap27,
Arhgap30, Arid3a, Asah1, Asgr2, Atg7, Atp6v0a1, Atp6v0c, Atp6v0d1, Avpi1, Axl, B3gnt8, B4gat1, Best1, Bex3, Birc2, Bmf, Bmp2k, Brms1, C5ar1, Cacna2d3, Camkk2, Card19, Cat, Ccm2, Ccs,
Cd14, Cd151, Cd300a, Cd300c, Cd3g, Cd82, Cd84, Cd9, Cdc14b, Cdh23, Cdk11b, Cdk5rap3, Celf6, Cep68, Cfp, Chst13, Chtf8, Cimap1b, Cldn23, Clec2f, Clec3b, Clmn, Cmklr1, Cnpy3, Comt,
Cpeb4, Cpq, Creg1, Crtap, Csf3r, Cstb, Ctnnb1, Ctsd, Ctsl, Cuedc1, Cxcr4, Cysltr1, Cyth4, Dab2, Dagla, Dcxr, Ddah2, Dhdh, Dhrs9, Dmxl2, Dok2, Dok3, Dpep2, Dpp7, Drc10,
Dusp1, Dusp10, Dusp6, Ecd, Ecm1, Eepd1, Egr1, Ehmt1, Emilin2, Emp1, Entpd6, Ephb2, Fbxo9, Fcgrt, Fos, Fuca1, Fxyd6, Fyn, Fzd2, Gaa, Galk1, Gas2l3, Gbgt1, Get4, Git2,
Gle1, Glipr1, Gmpr, Gna12, Gpbar1, Gpr162, Gpx1, Grb2, Grina, Grn, Gstm2, H2bc12, Hamp2, Hesx1, Hexb, Hmbs, Homer3, Hps3, Hs3st1, Hs3st2, Id2, Id3, Ier3, Ier5l, Ifi30,
Il10, Ip6k2, Irf2bp2, Itga5, Itgb1, Itsn1, Jaml, Jup, Kcna3, Lair1, Lep, Lgals1, Lgmn, Lilra5, Lmna, Loxl3, Lpar6, Lrch4, Lrrc25, Lrsam1, Lsp1, Ltbr, Ly86, Macroh2a1, Manba,
Mapk13, Marchf1, Max, Mcoln1, Mdfic, Mertk, Metrnl, Mfge8, Mgll, Mitf, Mlph, Mmp19, Mob3a, Mpp1, Mrc1, Ms4a4a, Msr1, Myo7a, Nagk, Nampt, Naprt, Ncf4, Ninj1, Nog, Npl,
Nrbp2, Nrep, Nupr1, Ogfrl1, Olig1, Opn3, Osbpl1a, Osgin1, Paqr4, Pax8, Pdgfrl, Pdpk1, Pecam1, Pfkfb4, Pgam1, Phactr1, Phykpl, Pigq, Pik3r5, Pilrb2, Pkd2l1, Pla2g15, Plbd2, Pld3, Plekhb2,
Plin2, Plod1, Plpp3, Plxnc1, Pmp22, Pnkd, Ppdpf, Prpf6, Ptprc, Pttg1ip, Pycard, Rab20, Rab3il1, Rad21, Rarres1, Rasal1, Rassf4, Rassf5, Rb1, Rcn3, Rela, Renbp, Rgs12, Ripk3, Rnase1,
Rnase4, Rnase6, Rnpep, Rp2, Rps6ka2, Rragd, Rrbp1, Samhd1, Scamp2, Scarb1, Sdr39u1, Sds, Sdsl, Sema4a, Sf3b1, Sft2d3, Sgms1, Shb, Shfl, Siglecl2, Sirpa, Skap2, Slc11a1, Slc11a2, Slc25a19,
Slc25a34, Slc26a11, Slc26a6, Slc27a1, Slc29a3, Slc2a8, Slc33a2, Slc35f6, Slc37a2, Slc3a2, Slc43a2, Slc47a1, Slc67a1, Slc6a6, Slc7a8, Slfn5, Slx1b, Smad6, Smpdl3a, Snrpn, Snx24, Spata20, Sptlc1, Ssh1, St3gal1,
Stmn3, Sult1a1, Tagap, Tagln, Tbc1d2, Tceal9, Tcirg1, Tcn2, Tepsin, Thbs1, Them6, Tia1, Timp1, Tlr4, Tm4sf19, Tm6sf1, Tmem138, Tmem163, Tmem175, Tmem205, Tmem71, Tmem86a, Tmub2, Tnfrsf21, Tob1,
Tor1b, Tpcn1, Tpd52l2, Tpra1, Tpst2, Trem2, Trim12a, Trim6, Trpm4, Tsc22d3, Tspan32, Tspan4, Tst, Ttyh2, Tubb6, Tymp, Tyrobp, Ubl7, Usf2, Vps16, Vrk3, Wbp1l, Wrnip1, Yif1b, Zfand6,
Zp3
